Set: CRCGN015_MCF10A.TP53.M_24H:G07
Species: Homo sapiens
Database: Harmonizome dataset Carcinogenome Chemical Perturbation Carcinogenicity Signatures
Description: 2-chloroacetophenone 101.98 um perturbation at 24 h in MCF10A.TP53.M (Carcinogenome)
Set type: small molecule perturbation
Association: gene-small molecule perturbation associations by differential expression of gene following small molecule perturbation
Measurement: gene expression by L1000 assay

Increased expression (32):
ABHD6, CNPY3, MAMLD1, NR3C1, GATA2, CASP2, MOK, NFKBIE, FOS, ACAA1, SMAD3, MTA2, NUTF2, TXNRD1, RBBP5, PEX11A, CHEK2, GDPD5, AURKA, PRPF39, HNRNPH1, STRN3, DOCK5, HBB, DNASE1L3,
IARS2, SSR3, TLCD3A, CTNNB1, NSMAF, USP6, PRRG1

Decreased expression (17):
- KRT14 (keratin 14)
- BASP1 (brain abundant membrane attached signal protein 1)
- RPA3 (replication protein A3)
- PCCB (propionyl-CoA carboxylase subunit beta)
- CLPX (caseinolytic mitochondrial matrix peptidase chaperone subunit X)
- SGK1 (serum/glucocorticoid regulated kinase 1)
- REXO2 (RNA exonuclease 2)
- PTMS (parathymosin)
- ANGPT2 (angiopoietin 2)
- MRTFB (myocardin related transcription factor B)
- ZNF768 (zinc finger protein 768)
- SEC14L1 (SEC14 like lipid binding 1)
- EHF (ETS homologous factor)
- CSK (C-terminal Src kinase)
- HLA-DMB (major histocompatibility complex, class II, DM beta)
- STEAP4 (STEAP4 metalloreductase)
- BAK1 (BCL2 antagonist/killer 1)
